Organism: Homo sapiens
Source: Enrichr library LINCS L1000 Chem Pert
Set type: genes differentially expressed after treatment with a drug or compound
Resource: https://clue.io/

Up-regulated or higher (88):
AASS ACTB AKAP8L ARHGEF3 ARL6IP1 ATP2B2 BSPRY C5 CALM3 CAPRIN1 CCT8 CD44 CDC14A CDK10 CEP104 CEP76 CORO1A CPD CSF3R DBH DDB1 DDB2 DDX28 DERA DICER1
DNAJC6 DTNA DVL1 ECEL1 FOXC2 GABRA6 HAVCR1 HHLA1 HLF HNF4G HOMER2 HSP90B1 HSPA1L HSPH1 HUS1 IGHM INO80B INTS9 ITGA2B KATNA1 KIRREL1 KLHL21 KRT4 LHPP LSM14A
MAP2K2 MAPRE3 MARS1 MCOLN1 MEIS3P1 MELK MPIG6B MT1G MTMR7 NBR1 NCR1 NCR3 NOS2 NPAS2 NR0B1 NR0B2 NREP NRXN2 PBX1 PHGDH PLPBP PMEPA1 PPP2R5C PTGDR PTK2B
RAB3GAP1 REG1CP RFPL2 RFX1 TAF6 TLCD3A TM2D3 UBE3B USP15 UTP14A VWA7 XK ZNF586

Down-regulated or lower (92):
- GAPDH (glyceraldehyde-3-phosphate dehydrogenase)
- ALOX5AP (arachidonate 5-lipoxygenase activating protein)
- HADHB (hydroxyacyl-CoA dehydrogenase trifunctional multienzyme complex subunit beta)
- CDC123 (cell division cycle 123)
- COPB2 (coat protein complex I subunit beta 2)
- CD46 (CD46 molecule)
- EHMT1 (euchromatic histone lysine methyltransferase 1)
- WASHC4 (WASH complex subunit 4)
- COPS7A (COP9 signalosome subunit 7A)
- HESX1 (HESX homeobox 1)
- CCL5 (C-C motif chemokine ligand 5)
- CTSE (cathepsin E)
- EFCAB14 (EF-hand calcium binding domain 14)
- ACSBG1 (acyl-CoA synthetase bubblegum family member 1)
- HDAC6 (histone deacetylase 6)
- GMDS (GDP-mannose 4,6-dehydratase)
- DAXX (death domain associated protein)
- EGFR (epidermal growth factor receptor)
- RXYLT1 (ribitol xylosyltransferase 1)
- STAT5B (signal transducer and activator of transcription 5B)
- CRB1 (crumbs cell polarity complex component 1)
- CENPN (centromere protein N)
- ADO (2-aminoethanethiol dioxygenase)
- CACNB1 (calcium voltage-gated channel auxiliary subunit beta 1)
- GNAT1 (G protein subunit alpha transducin 1)
- AKR7A2 (aldo-keto reductase family 7 member A2)
- ZNF83 (zinc finger protein 83)
- ATXN7L1 (ataxin 7 like 1)
- HAND2 (heart and neural crest derivatives expressed 2)
- ALDH7A1 (aldehyde dehydrogenase 7 family member A1)
- FHL2 (four and a half LIM domains 2)
- AMBN (ameloblastin)
- GLB1L (galactosidase beta 1 like)
- CYP2A7 (cytochrome P450 family 2 subfamily A member 7)
- ATF4 (activating transcription factor 4)
- CHCHD7 (coiled-coil-helix-coiled-coil-helix domain containing 7)
- BNIP3L (BCL2 interacting protein 3 like)
- ASB1 (ankyrin repeat and SOCS box containing 1)
- ZNF862 (zinc finger protein 862)
- CALU (calumenin)
- SPAG7 (sperm associated antigen 7)
- GTF2E2 (general transcription factor IIE subunit 2)
- ASPH (aspartate beta-hydroxylase)
- ACAT1 (acetyl-CoA acetyltransferase 1)
- WIPF2 (WAS/WASL interacting protein family member 2)
- GNAS (GNAS complex locus)
- FLOT1 (flotillin 1)
- CCDC33 (coiled-coil domain containing 33)
- ADH7 (alcohol dehydrogenase 7 (class IV), mu or sigma polypeptide)
- ADCY9 (adenylate cyclase 9)
- CALM3 (calmodulin 3)
- RPN1 (ribophorin I)
- ZNF274 (zinc finger protein 274)
- BLOC1S1 (biogenesis of lysosomal organelles complex 1 subunit 1)
- JMJD6 (jumonji domain containing 6, arginine demethylase and lysine hydroxylase)
- ADAMTS2 (ADAM metallopeptidase with thrombospondin type 1 motif 2)
- C14orf93 (chromosome 14 open reading frame 93)
- FRS2 (fibroblast growth factor receptor substrate 2)
- TLR4 (toll like receptor 4)
- DRD1 (dopamine receptor D1)
- CA4 (carbonic anhydrase 4)
- CENPS (centromere protein S)
- SMNDC1 (survival motor neuron domain containing 1)
- FRMD8 (FERM domain containing 8)
- BIN3-IT1 (BIN3 intronic transcript 1)
- ASMT (acetylserotonin O-methyltransferase)
- PIK3R4 (phosphoinositide-3-kinase regulatory subunit 4)
- AMDHD2 (amidohydrolase domain containing 2)
- CCN2 (cellular communication network factor 2)
- CASP10 (caspase 10)
- GRK3 (G protein-coupled receptor kinase 3)
- DLEC1 (DLEC1 cilia and flagella associated protein)
- ZNF821 (zinc finger protein 821)
- GPLD1 (glycosylphosphatidylinositol specific phospholipase D1)
- ARID5B (AT-rich interaction domain 5B)
- ADAMTS7 (ADAM metallopeptidase with thrombospondin type 1 motif 7)
- BABAM2 (BRISC and BRCA1 A complex member 2)
- CPNE1 (copine 1)
- ELAVL4 (ELAV like RNA binding protein 4)
- CCL8 (C-C motif chemokine ligand 8)
- WASF3 (WASP family member 3)
- DEGS1 (delta 4-desaturase, sphingolipid 1)
- AURKA (aurora kinase A)
- SCRN1 (secernin 1)
- OXCT1 (3-oxoacid CoA-transferase 1)
- DNASE2 (deoxyribonuclease 2, lysosomal)
- ILK (integrin linked kinase)
- CCNT2 (cyclin T2)
- BCAT1 (branched chain amino acid transaminase 1)
- CLDN11 (claudin 11)
- CAPN6 (calpain 6)
- RALA (RAS like proto-oncogene A)

Set: CPC007 HCC515 6H-k784-3131-10.0
